Organism: Homo sapiens
Source: Enrichr library L1000 Kinase and GPCR Perturbations
Set type: genes differentially expressed after knockdown, knockout, mutation or overexpression of the named gene
Resource: https://clue.io/

Up-regulated or higher (300):
A4GNT, ACOT9, ACTL6B, ADAM20, ADAMTSL4, ADCYAP1, ADGRB3, ADGRE3, ADGRV1, ADRA1A, AHI1, AKAP8, ANKZF1, ARHGEF4, ARK2N, ATP6AP2, ATP6V1G2, AVPR1A, BAZ2A, BCAN, BDKRB1, BTN1A1, BTNL2, C22orf46P, C2orf42,
CACNB2, CAMKV, CATSPERG, CC2D1A, CCDC7, CCDC82, CCNA1, CCNK, CCR8, CD226, CDC40, CDKL5, CDKN2D, CEACAM3, CELA3A, CERNA1, CFTR, CHAT, CHRNB1, CLTB, CNKSR2, CNOT4, CNR1, CPNE6, CRB1,
CRHR2, CSF2, CSRNP2, CTRL, CYLD, DAG1, DCAF13, DGCR8, DIAPH2-AS1, DKFZP434C153, DLGAP2, DNAJC28, DOCK6, DPEP2, DYRK3, E2F2, ELOA2, ENTREP2, EPB41L5, ERICH1, EXOSC1, FBXO22, FBXO4, FBXO41, FGF22,
FKBP14, FMO6P, FOXN1, G6PC2, GAB1, GABRA4, GABRB1, GABRQ, GAD2, GALR1, GAPDH, GCKR, GFPT1, GJA9, GJB3, GJB5, GM2A, GNAT2, GNG3, GNRH1, GPR12, GRIA1, GRIK1, GRM3, GRM5,
GYS2, H2AC4, H2AP, H3C7, H4C4, HCN4, HES2, HMGCS1, HMOX1, HNF4G, HOXC11, HRH2, HS2ST1, HTR1D, ICAM3, ID2B, IL21, IL22RA1, IL23A, INS, JAK3, KAZALD1, KCNA10, KCNA4, KCNK7,
KCNMB3, KCNMB4, KCNV2, KIAA0408, KIF17, KIF5C, KLHL9, KLK13, KLK15, KMT2D, KRT33A, KRT36, KRTAP1-3, KRTAP4-7, LAMP1, LFNG, LILRP2, LINC01565, LOC100127886, LOC100287483, LOC100505960, LOC441601, LPAR4, LRAT, LRCH1,
LRTM1, LZTR1, MAML3, MAP4, MAPK4, MAPK8, MBD2, MBL1P, MELTF, METTL4, MGAT3, MGAT5, MRNIP, MSL3, MVD, MYB, MYOD1, NCR1, NCR2, NEU2, NHLH2, NKTR, NR2C2, NSG2, OGA,
ONECUT1, OR10H2, OR1F2P, OR2C1, OR2F2, OR2J2, OR2J3, OR7A17, OR7C2, OVOL1, P2RX3, P2RY4, PAK5, PAOX, PAPPA2, PAX4, PCDHA2, PCDHB1, PCDHB17P, PCSK7, PDC, PDE12, PDE6H, PGM3, PIK3R4,
PKD2L2, PKP3, PLXNB2, PNLIPRP1, PPARA, PPARD, PPBPP2, PPIA, PPP1CA, PPP2R2B, PPY, PRDM11, PRDM14, PRDM5, PRR14L, PRY, PSMF1, PTPN12, PTPRJ, QSER1, RAB40A, RAB9BP1, RAVER2, RBM6, RBMXL2,
RGS12, RGS7, RLBP1, RPGRIP1, RPS28, RPS3A, RSU1, RUNX1, S1PR2, SACK1E, SEMA3E, SEPTIN4, SERPINA3, SERPINB13, SGSM3, SH2D3A, SIGLEC7, SIRT3, SIRT4, SLC13A4, SLC1A2, SLC1A4, SLC25A23, SLC8A1, SLC9A5,
SLITRK2, SMIM2, SPATA1, SPATA31C2, SPATA31F2P, SPICE1, SRGAP3, STK24, STRN, SUGP2, SUPT7L, SYCE1L, SYN1, SYN2, TACR3, TAF6L, TAS2R16, TBCD, TBX4, TCF3, TEC, TERT, TEX13A, TGFBR1, THAP9,
TLX3, TMEM41B, TMPRSS5, TNFRSF8, TNK2, TRHR, TRIM3, TRMO, TRPC2, TSC1, TTC22, TTC9, TTLL12, TUBA1B, UBC, UBXN1, ULBP1, VIPR2, ZBTB43, ZBTB5, ZBTB7A, ZFPL1, ZFY, ZNF407, ZNF695

Down-regulated or lower (300):
ABCD1, ABCD2, ACE, ACOXL, ACTG1, ADAM5, ADAMTS12, ADCY10, ADRA1D, ADRB3, AFF3, AKIRIN2-AS1, ANKMY1, ARID1A, ASB7, ASIP, ATXN3L, BCL2L10, BCL2L11, BCL9, BMP8B, BTC, BTN2A3P, C2CD5, CACNG5,
CALCR, CCDC144A, CCDC57, CCDC85C, CCDC87, CCDC9, CCHCR1, CDC45, CDC73, CHRNE, CHST10, CNGB3, CNTNAP3B, COQ6, COQ7, CPLANE2, CREG1, CRYGA, CSDE1, CTAGE11P, DAGLA, DDR1-DT, DDX10, DEFB126, DELE1,
DELEC1, DGKE, DGKG, DHODH, DIPK1A, DIPK2B, DNAH3, DOC2B, DRD3, E2F1, EDDM3A, EEF1AKMT2, EEF1B2, ELAC1, ELF4, ELK4, ELOA, EPHA3, EPM2A, EPO, EPS15L1, ERC2-IT1, ESR2, ETV3, FAM182B,
FAM186A, FAM215A, FAM66D, FAM90A1, FOXL1, FRMD1, FSCN2, FSHR, FSTL4, GAS8-AS1, GJC2, GJD2, GNG13, GNGT1, GOLGA8G, GPATCH4, GPR32, GPR50, GPRIN2, GPX5, GRIN2D, GRIP1, GRM1, GSTK1, GTPBP10,
HAT1, HCN2, HCRT, HECW1, HFE, HLA-DOA, HLA-DRB4, HMGB1, HNF1A, HNRNPA2B1, HNRNPA3P1, HOXB8, HOXD10, HOXD3, HOXD9, HPS1, HTR4, HTR7P1, HYDIN, IFNA10, IFNB1, IGHMBP2, IGSF9B, IL16, INTS3,
ITGB1BP2, KCNA2, KCNH1, KCNJ5, KIF24, KIR2DL2, KIRREL1, KLHL35, L2HGDH, LAG3, LBX1, LIMS3, LINC00474, LLPH, LOC100128640, LOC100131298, LOC100507164, LOC647070, LPCAT3, LRRN2, MAGEC3, MAN1A2, MAP3K19, MARCHF7, MARK2,
MBD5, MC1R, MCF2L2, ME2, MID2, MLN, MLNR, MTFR1, MTHFR, MTPAP, MTR, MYEF2, MYO7B, NAA35, NEU3, NKX2-8, NME8, NOL10, NPHP4, NPPC, NPY6RP, NTN3, NUP214, OAZ3, OR3A1,
OSGIN2, P2RX6, PAK4, PAX3, PBOV1, PCCB, PCDHGA8, PCNA, PDE11A, PDGFB, PDPK1, PDPR, PFKFB1, PIGO, PLA2G6, PLA2R1, POFUT2, POLR2A, POLR2I, POT1, POU3F1, POU3F4, PPIAL4A, PPP2R5E, PPY2P,
PRDM9, PREX2, PRKG1, PRLH, PRO2012, PSPN, QPCTL, R3HDM1, RAD54L, RAMP2, RARB, RASSF8, RBM12B-AS1, RECQL5, RFPL1, RFX3, RGS11, RGS6, RHO, RIF1, RIPPLY3, RNF126P1, RORB, ROS1, RPS16,
RS1, S100A1, SCCPDH, SCIN, SCNN1G, SGK2, SHANK1, SIRPB1, SIX5, SLC18A3, SLC27A3, SLC66A1, SLC6A7, SMAD4, SMG7-AS1, SNTB2, SNW1, SNX19, SOCS3, SPIDR, SPRED2, SPTLC3, ST3GAL2, STAG2, SUPT16H,
TACR2, TAS2R7, TBC1D29P, TBC1D31, TBX2, TBX5, TBX6, TCL6, TCP10L, TCP10L3, TEP1, TEX10, TEX264, TEX28, TEX41, TFDP3, TIAM1, TIMM9, TM7SF3, TMCO1, TMEM97, TMPRSS15, TNR, TOE1, TOM1L2,
TRIM48, TRMT1L, TRMT9B, UBA6, UBE3A, UBN1, UCP1, USP22, VENTXP1, VPS50, WDR4, WFDC8, WNT6, XCR1, ZBTB48, ZFTRAF1, ZNF154, ZNF205-AS1, ZNF236, ZNF3, ZNF460, ZNF586, ZNF764, ZNF780B, ZPR1

Gene list: CDK1 knockdown 96h PC3
